# Rescue Exhaustion Ingenol Mebutate GSE130406 1

Organism: Mus musculus
Source: Enrichr library RNAseq Automatic GEO Signatures Mouse
Set type: genes differentially expressed between conditions of a GEO RNA-seq study

Up-regulated or higher (250):
1600014C10Rik, AC149090.1, Acp5, Acsbg1, Adam8, AI467606, Anxa2, Anxa6, Apol7e, Arf6, Arhgap45, Arhgap9, Arhgdib, Arhgef1, Armc7, Arpc1b, Arpc2, Arpc5, Arrb2, Asb2, Atp2a3, Atp6v1d, B2m, B4galnt1, Bin1,
Bin2, Bspry, Btg1, Capzb, Ccl5, Ccr5, Cd160, Cd2, Cd244a, Cd37, Cd38, Cd3d, Cd3e, Cd3g, Cd48, Cd52, Cd53, Cd82, Cd96, Cdk2ap2, Cers4, Cfl1, Chst12, Cmtm7, Cnn2,
Coro1a, Crip1, Crot, Ctla2a, Ctsa, Ctsd, Ctsw, Cxcr3, Cxcr6, Cyth4, Dazap2, Dbnl, Dennd1c, Dgka, Dok2, Dtx3, Dusp6, Ech1, Efhd2, Emb, Entrep3, Epsti1, Evl, Fasl, Fgl2,
Fxyd5, Fyb1, Fyn, Gbp6, Gbp7, Gimap1, Gimap3, Gimap4, Gimap6, Gimap7, Gimap9, Glrx, Gmfg, Gnai2, Gnas, Gnptg, Gpsm3, Grina, Grk6, Gsn, Gzmk, H2-D1, H2-K1, Hcst, Hsd11b1,
Id2, Ifi203, Ifi206, Ifi208, Ifi47, Ifngr1, Igtp, Il10rb, Il12rb1, Il16, Il27ra, Il2rb, Il2rg, Irf9, Irgm1, Itgal, Itgb2, Itgb7, Itm2b, Klrd1, Klrk1, Kmt2e, Laptm5, Lat, Lax1,
Lck, Lef1, Lgals3bp, Lgals9, Limd2, Lime1, Lpxn, Lsp1, Ltb, Ly6a, Ly6c2, Ly6e, Lypla2, Maf1, Map1lc3b, Mat2b, Mbd2, Mkrn1, Mndal, Mob3a, Ms4a4b, Ms4a6b, Mtfr1l, Myl12b, Myo1f,
Nherf1, Nkg7, Nop53, Nucb1, Padi2, Pdcd4, Pfn1, Phf11b, Pim2, Pitpnc1, Plac8, Pld3, Ppcdc, Ppp1ca, Ppp1r18, Ppp3cc, Prkd2, Prr13, Psmb10, Psmb8, Ptpn22, Rab1b, Rab8a, Rac2, Rasa1,
Rasal3, Rassf5, Rbms1, Rcbtb2, Rgs3, Ripor2, Rnaset2b, Rnf114, Rnf166, Rnf167, Rps6ka1, Rsrp1, S100a4, S100a6, Saraf, Sash3, Selenow, Selplg, Sema4a, Septin1, Septin6, Serinc3, Sgk1, Sh2d3c, Sh3bgrl3,
Sh3kbp1, Shisa5, Skap1, Sla2, Slc28a2, Slc44a2, Lat2, Slfn1, Slfn2, Smap2, Smpdl3a, Sp100, Spcs2, St3gal6, Stat1, Stk17b, Sytl2, Tapbp, Tbc1d10c, Tcp11l2, Tgtp2, Tle5, Tm6sf1, Tmbim6, Tmem59,
Tmsb10, Tmsb4x, Tonsl, Tox, Tox2, Tprg1l, Tpst2, Trac, Traf3ip3, Tram1, Trbc1, Trbc2, Tsc22d4, Txnip, Ubash3a, Ubb, Ubc, Ucp2, Unc119, Usp18, Vmp1, Ypel3, Zbp1, Zfp36l2, Zyx

Down-regulated or lower (250):
Npm1, Clasp1, Cmah, Ppa1, Pfkfb3, Ccnd2, Etf1, Nme2, Pim1, Far1, Nap1l1, Cd81, Ptprs, Tnfrsf18, Mat2a, Dtl, Hnrnpab, Tfrc, Ccna2, Bcat1, Irf4, Eef1e1, Ifi30, Dennd4a, Rps8,
Nfkbia, Hspe1, Fbl, Smpd4, Nolc1, Rpl41, Hmgn1, Gm9531, Odc1, Smyd5, Ccdc50, Mcm10, Rps27l, Ccl4, Larp4, Pno1, Eif3b, Eif4a1, Mcm7, Gzmb, Pgam1, Cdk6, Impdh2, Nhp2, Tubb5,
Srgn, Ptbp1, Spry1, Cd40, Rel, Irf8, Basp1, Set, Mcm3, Hells, Apex1, Eif5a, Dnmt1, Ifng, Il1r2, Uhrf1, Prpf8, Mthfd1, Agfg1, Bcl2l1, Sema7a, Tnfsf11, Tmem109, Srebf2, Ran,
Gm12671, Txn1, Nop58, Ddx21, Hspa4, Pa2g4, Oxsr1, Hjurp, Grwd1, Cks2, Nop16, Gadd45g, Alcam, Cxcl10, Rogdi, Phlpp1, Aebp2, Mcm5, Rplp2, Fignl1, Bhlhe40, Zfp280b, Pom121, Marcks, Rnf19b,
Ccl3, Kpnb1, Rps27a, Shmt2, Zbtb32, Nfkbib, Pkib, Rrm1, Nsun2, Hnrnph1, Cyp51, Cd83, Relb, Mif, Myo1c, Lta, Rps4x, Rps25, Rps29, Il4i1, Hnrnpa1, Gpm6b, Tnfrsf9, Cdca7, Lad1,
Satb1, Cst3, Gadd45b, Srm, Shmt1, Ybx3, Prkca, Zmiz2, H4c4, Mrto4, Caprin1, Jun, Stat5a, Pole, Gapdh, Nek6, Mrps6, Pgk1, Il2ra, Rgs16, Gm15501, Uck2, Tpi1, Ctps1, Xcl1,
Nasp, Stx11, Rps2, Ipo5, Ppat, Rrp9, Cish, Gm10359, Slc16a1, Ktn1, Ctsz, mt-Nd2, Tnfrsf4, Rcc1, Ier5, Rcc2, Cd63, Rpsa, Top2a, Tagap, Fasn, Rrp12, Cad, Nr4a2, Ptma,
Hsp90ab1, Rpl35a, Nup205, Fscn1, Kdm2b, Dusp4, Idi1, Slc37a2, Tnfsf8, Anp32b, Crtam, Ddx3x, Nop56, Socs2, Nopchap1, Etv6, Eea1, Hspa9, Asns, Cdkn1a, Ncapg2, Polr2a, Msh6, Egr2, Ccr7,
Cdc45, Dkc1, Stat3, Myc, Hsp90aa1, C1qbp, Eif3a, Ppan, Ogfrl1, Marcksl1, Slc7a1, Cd200, Rpl39, Ldha, Syngr2, Nucleolin, Ly75, Susd2, Rbpj, Cdc25a, Penk, Ikzf4, Lyar, Khsrp, Hspd1,
Twsg1, Kpna3, Atf4, Naa15, Hcfc1, Ccl22, Tcp1, Anxa3, Abcc1, Cacnb3, Mki67, Rpl31, Clic4, Rplp0, Crem, Gm15500, Ppid, Mybbp1a, Slc7a5, Nfkb2, Hivep3, Fabp5, Cxcl16, Rps26, Thop1

Study: GSE130406
